# CPC014 HT29 6H-BRD-A77467113-10.0

Organism: Homo sapiens
Source: Enrichr library LINCS L1000 Chem Pert
Set type: genes differentially expressed after treatment with a drug or compound
Resource: https://clue.io/

Up-regulated or higher (68):
- CLDN15 (claudin 15)
- IGHM (immunoglobulin heavy constant mu)
- CAPZA2 (capping actin protein of muscle Z-line subunit alpha 2)
- HOMER2 (homer scaffold protein 2)
- AMZ2 (archaelysin family metallopeptidase 2)
- ERG (ETS transcription factor ERG)
- EPOR (erythropoietin receptor)
- SH3BP5 (SH3 domain binding protein 5)
- SLC14A2 (solute carrier family 14 member 2)
- PMM2 (phosphomannomutase 2)
- DSG2 (desmoglein 2)
- DTL (denticleless E3 ubiquitin protein ligase adapter)
- ERLIN1 (ER lipid raft associated 1)
- ADH5 (alcohol dehydrogenase 5 (class III), chi polypeptide)
- APOE (apolipoprotein E)
- CAPRIN1 (cell cycle associated protein 1)
- PTK2B (protein tyrosine kinase 2 beta)
- INTS3 (integrator complex subunit 3)
- HSPH1 (heat shock protein family H (Hsp110) member 1)
- CDHR1 (cadherin related family member 1)
- BMP10 (bone morphogenetic protein 10)
- SMC1A (structural maintenance of chromosomes 1A)
- SMNDC1 (survival motor neuron domain containing 1)
- CEP76 (centrosomal protein 76)
- HSPG2 (heparan sulfate proteoglycan 2)
- RITA1 (RBPJ interacting and tubulin associated 1)
- ARHGEF3 (Rho guanine nucleotide exchange factor 3)
- CCL25 (C-C motif chemokine ligand 25)
- TMEM258 (transmembrane protein 258)
- ANKRD12 (ankyrin repeat domain 12)
- CCR9 (C-C motif chemokine receptor 9)
- ESR1 (estrogen receptor 1)
- ACTG1 (actin gamma 1)
- CDC40 (cell division cycle 40)
- NREP (neuronal regeneration related protein)
- AASS (aminoadipate-semialdehyde synthase)
- AMT (aminomethyltransferase)
- CASKIN2 (CASK interacting protein 2)
- ARIH1 (ariadne RBR E3 ubiquitin protein ligase 1)
- ZNF586 (zinc finger protein 586)
- NUSAP1 (nucleolar and spindle associated protein 1)
- RAC2 (Rac family small GTPase 2)
- SYNGR3 (synaptogyrin 3)
- LYRM1 (LYR motif containing 1)
- CPN2 (carboxypeptidase N subunit 2)
- CLN3 (CLN3 lysosomal/endosomal transmembrane protein, battenin)
- ICAM3 (intercellular adhesion molecule 3)
- HGFAC (HGF activator)
- ALDOB (aldolase, fructose-bisphosphate B)
- DVL1 (dishevelled segment polarity protein 1)
- CYTH1 (cytohesin 1)
- MELK (maternal embryonic leucine zipper kinase)
- SYK (spleen associated tyrosine kinase)
- FOXC2 (forkhead box C2)
- EP300 (EP300 lysine acetyltransferase)
- BCL10 (BCL10 immune signaling adaptor)
- GULP1 (GULP PTB domain containing engulfment adaptor 1)
- HLF (HLF transcription factor, PAR bZIP family member)
- HSP90B1 (heat shock protein 90 beta family member 1)
- DMWD (DM1 locus, WD repeat containing)
- BSPRY (B-box and SPRY domain containing)
- ERGIC3 (ERGIC and golgi 3)
- ABCA1 (ATP binding cassette subfamily A member 1)
- EML3 (EMAP like 3)
- DICER1 (dicer 1, ribonuclease III)
- CCR3 (C-C motif chemokine receptor 3)
- CD81 (CD81 molecule)
- C1orf35 (chromosome 1 open reading frame 35)

Down-regulated or lower (16):
AURKA ITCH CALM1 COPB2 COPS7B SPAG7 COPS8 ALPL TMCO1 ANAPC5 PLCB3 NRP1 NRIP3 ADCY9 GDPD5 B4GALT7
